CPC017 A549 24H-hemado-10.0
Homo sapiens, Enrichr library LINCS L1000 Chem Pert

Set type: genes differentially expressed after treatment with a drug or compound
Resource: https://clue.io/

Up-regulated or higher (40):
UBR7, DICER1, IL16, KRT31, MCTP1, MEAK7, CCKBR, ASB4, QKI, CENPN, PRDM1, NRXN2, DR1, PPP1R14B, IQSEC3, KIF22, OR10J1, WDR7, GMFB, NRP2, DLD, TAPBPL, DKC1, PAGR1, IGHM,
RPAIN, P2RY2, PRDM2, IFT122, KDM4A, AKAP13, PRKX, PTMA, DLGAP2, PLXNB2, TJAP1, WASHC3, TNFAIP8, MPP3, TAX1BP1

Down-regulated or lower (21):
- EPHA3 (EPH receptor A3)
- NUP93 (nucleoporin 93)
- NOSIP (nitric oxide synthase interacting protein)
- EIF5A (eukaryotic translation initiation factor 5A)
- F11R (F11 receptor)
- CLINT1 (clathrin interactor 1)
- CLEC7A (C-type lectin domain containing 7A)
- USP14 (ubiquitin specific peptidase 14)
- GREM2 (gremlin 2, DAN family BMP antagonist)
- EHMT1 (euchromatic histone lysine methyltransferase 1)
- PRCP (prolylcarboxypeptidase)
- ACSBG1 (acyl-CoA synthetase bubblegum family member 1)
- C11orf71 (chromosome 11 open reading frame 71)
- CASP6 (caspase 6)
- RAB11FIP2 (RAB11 family interacting protein 2)
- EIF1AX (eukaryotic translation initiation factor 1A X-linked)
- DICER1 (dicer 1, ribonuclease III)
- BAIAP2 (BAR/IMD domain containing adaptor protein 2)
- BCAT1 (branched chain amino acid transaminase 1)
- BIN1 (bridging integrator 1)
- AGL (amylo-alpha-1,6-glucosidase and 4-alpha-glucanotransferase)
